Organism: Homo sapiens
Source: Enrichr library LINCS L1000 Chem Pert
Set type: genes differentially expressed after treatment with a drug or compound
Resource: https://clue.io/

Up-regulated or higher (80):
AASS ABCA4 ABCC6 ADH5 AKR1B1 AKT1 ALG8 AP2S1 APC2 APOE ARHGAP19 ARHGAP35 ARHGEF3 BIRC2 BLK BRAP BTBD3 CA4 CAPG CAPN10 CARMIL1 CCDC144A CCKAR CDKN2D CEP72
CEP76 COLQ CRBN CUL9 CYP51A1 DCAF11 DHX9 DMWD DTX2 DYNC1LI2 ENDOU EPOR ERG EZH2 FAIM FLJ42627 GHR GPR22 GRN GTF2H3 HDAC6 HLF HSD17B11 IFNW1 IGKC
IL27RA ISYNA1 LIMCH1 MNAT1 MPC2 MTERF3 NKAPD1 NOSIP NPEPL1 NPY NUDT21 OGFRL1 OR2B2 PARP8 PKLR PLCE1 PPM1G PPP1CC PPP1R14B REEP4 RNASEH2A RPA1 RREB1 SLC14A2 SMNDC1
TANK TCP11L1 UBE2C UTP25 VEGFA

Down-regulated or lower (34):
HFE, ATXN1, PHGDH, FXYD5, CLUL1, NGRN, OXCT1, ELMO1, CENPC, HSPH1, CHL1, TNFRSF4, AMDHD2, APPBP2, FERMT2, GABRR2, BACE2, HROB, RPN1, AIMP2, EML3, CASP3, IGHM, CHIC2, CD86,
MELK, ASB1, CNIH1, GADD45A, ZNF862, CCR3, ATN1, DAXX, ICAM1

Gene list: CPC012 A375 6H-BRD-K82837433-10.0
